BRD-K62970326_-666_MCF7_24.0_h_10.0_um
Homo sapiens, Harmonizome dataset LINCS L1000 CMAP Signatures of Differentially Expressed Genes for Small Molecules

Set type: small molecule perturbation
Association: gene-small molecule associations by differential expression of gene following small molecule perturbation
Measurement: gene expression by L1000 assay

Increased expression (35):
- 1060P11.3
- ANPEP (alanyl aminopeptidase, membrane)
- CAPN2 (calpain 2)
- CBS (cystathionine beta-synthase)
- CCN1 (cellular communication network factor 1)
- CERS6 (ceramide synthase 6)
- CHN1 (chimerin 1)
- CLC (Charcot-Leyden crystal galectin)
- CTSZ (cathepsin Z)
- CXCL8 (C-X-C motif chemokine ligand 8)
- ELANE (elastase, neutrophil expressed)
- EPAS1 (endothelial PAS domain protein 1)
- GNAI1 (G protein subunit alpha i1)
- GPM6A (glycoprotein M6A)
- H1-2 (H1.2 linker histone, cluster member)
- H2BC21 (H2B clustered histone 21)
- HMOX1 (heme oxygenase 1)
- HOMER3 (homer scaffold protein 3)
- IGF2BP3 (insulin like growth factor 2 mRNA binding protein 3)
- IGFBP7 (insulin like growth factor binding protein 7)
- JUN (Jun proto-oncogene, AP-1 transcription factor subunit)
- KRT17 (keratin 17)
- MS4A3 (membrane spanning 4-domains A3)
- NBPF10 (NBPF member 10)
- NT5E (5'-nucleotidase ecto)
- NUPR1 (nuclear protein 1, transcriptional regulator)
- PDIA3 (protein disulfide isomerase family A member 3)
- PLXNB2 (plexin B2)
- PTN (pleiotrophin)
- RAP1GAP (RAP1 GTPase activating protein)
- S100A8 (S100 calcium binding protein A8)
- SLC7A11 (solute carrier family 7 member 11)
- SOX4 (SRY-box transcription factor 4)
- SPARC (secreted protein acidic and cysteine rich)
- TPM1 (tropomyosin 1)

Decreased expression (53):
- TXNDC9 (thioredoxin domain containing 9)
- PRDX3 (peroxiredoxin 3)
- TOP2A (DNA topoisomerase II alpha)
- WWTR1 (WW domain containing transcription regulator 1)
- AKR7A2 (aldo-keto reductase family 7 member A2)
- RFC5 (replication factor C subunit 5)
- G3BP1 (G3BP stress granule assembly factor 1)
- GATA3 (GATA binding protein 3)
- EIF2S1 (eukaryotic translation initiation factor 2 subunit alpha)
- MBP (myelin basic protein)
- UGDH (UDP-glucose 6-dehydrogenase)
- TOMM70 (translocase of outer mitochondrial membrane 70)
- CKS2 (CDC28 protein kinase regulatory subunit 2)
- DNAJB1 (DnaJ heat shock protein family (Hsp40) member B1)
- ATF1 (activating transcription factor 1)
- MED21 (mediator complex subunit 21)
- PPIC (peptidylprolyl isomerase C)
- FIS1 (fission, mitochondrial 1)
- UBE2C (ubiquitin conjugating enzyme E2 C)
- ANO1 (anoctamin 1)
- TFPI2 (tissue factor pathway inhibitor 2)
- COPS7A (COP9 signalosome subunit 7A)
- AKR1C3 (aldo-keto reductase family 1 member C3)
- ATP6V1D (ATPase H+ transporting V1 subunit D)
- GINS2 (GINS complex subunit 2)
- NRIP1 (nuclear receptor interacting protein 1)
- ERH (ERH mRNA splicing and mitosis factor)
- ALDH2 (aldehyde dehydrogenase 2 family member)
- GINS1 (GINS complex subunit 1)
- PNP (purine nucleoside phosphorylase)
- TMED10 (transmembrane p24 trafficking protein 10)
- TNFSF10 (TNF superfamily member 10)
- UCP2 (uncoupling protein 2)
- DTL (denticleless E3 ubiquitin protein ligase adapter)
- GEM (GTP binding protein overexpressed in skeletal muscle)
- EMG1 (EMG1 N1-specific pseudouridine methyltransferase)
- GSAP (gamma-secretase activating protein)
- PCNA (proliferating cell nuclear antigen)
- AK4 (adenylate kinase 4)
- CXCL12 (C-X-C motif chemokine ligand 12)
- ESR1 (estrogen receptor 1)
- PCLAF (PCNA clamp associated factor)
- EAPP (E2F associated phosphoprotein)
- LGALS3BP (galectin 3 binding protein)
- TSPAN6 (tetraspanin 6)
- OAT (ornithine aminotransferase)
- UBE2A (ubiquitin conjugating enzyme E2 A)
- HADH (hydroxyacyl-CoA dehydrogenase)
- RNASE4 (ribonuclease A family member 4)
- MELK (maternal embryonic leucine zipper kinase)
- ISG20 (interferon stimulated exonuclease gene 20)
- CDK1 (cyclin dependent kinase 1)
- ALDH1A1 (aldehyde dehydrogenase 1 family member A1)
